# Down-regulated Genes In The Heart Of Dox Treated FRDAkd Mice After 4 Wk Rescue Vs WT Mice GSE98790

Organism: Homo sapiens
Source: Enrichr library HDSigDB Human 2021
Set type: gene signatures collected for Huntington's disease research
Resource: https://www.hdinhd.org/

Genes (39):
- ANO10 (anoctamin 10)
- FLT1 (fms related receptor tyrosine kinase 1)
- CCND2 (cyclin D2)
- PFKL (phosphofructokinase, liver type)
- FAM76A (family with sequence similarity 76 member A)
- GCHFR (GTP cyclohydrolase I feedback regulator)
- LRP11 (LDL receptor related protein 11)
- SRL (sarcalumenin)
- AQP1 (aquaporin 1 (Colton blood group))
- UBAP2L (ubiquitin associated protein 2 like)
- ULK2 (unc-51 like autophagy activating kinase 2)
- PSMA3 (proteasome 20S subunit alpha 3)
- RAB5A (RAB5A, member RAS oncogene family)
- ACY3 (aminoacylase 3)
- FLVCR2 (FLVCR choline and putative heme transporter 2)
- LDHD (lactate dehydrogenase D)
- KANK3 (KN motif and ankyrin repeat domains 3)
- KMT5A (lysine methyltransferase 5A)
- TNNT1 (troponin T1, slow skeletal type)
- GUCD1 (guanylyl cyclase domain containing 1)
- HCN2 (hyperpolarization activated cyclic nucleotide gated potassium and sodium channel 2)
- SCN4B (sodium voltage-gated channel beta subunit 4)
- CENPA (centromere protein A)
- KCNIP2 (potassium voltage-gated channel interacting protein 2)
- ANAPC16 (anaphase promoting complex subunit 16)
- PGM5 (phosphoglucomutase 5)
- COG6 (component of oligomeric golgi complex 6)
- FAM234A (family with sequence similarity 234 member A)
- SCUBE2 (signal peptide, CUB domain and EGF like domain containing 2)
- BBLN (bublin coiled coil protein)
- HAUS8 (HAUS augmin like complex subunit 8)
- DPY30 (dpy-30 histone methyltransferase complex regulatory subunit)
- AKAP7 (A-kinase anchoring protein 7)
- SIDT2 (SID1 transmembrane family member 2)
- TBC1D10C (TBC1 domain family member 10C)
- NACC2 (NACC family member 2)
- FXN (frataxin)
- GALNT1 (polypeptide N-acetylgalactosaminyltransferase 1)
- GHR (growth hormone receptor)

Study: GSE98790
